CRCGN017_MCF10A.WT.HP_24H:J17
Homo sapiens, Harmonizome dataset Carcinogenome Chemical Perturbation Carcinogenicity Signatures

p,p'-dichlorodiphenyl sulfone 33.6 um perturbation at 24 h in MCF10A.WT.HP (Carcinogenome)

Set type: small molecule perturbation
Association: gene-small molecule perturbation associations by differential expression of gene following small molecule perturbation
Measurement: gene expression by L1000 assay

Increased expression (9):
SPAG4, SLC37A4, DNAJB2, DDX10, NOSIP, SESN1, RFX5, VKORC1, CTDNEP1

Decreased expression (42):
- PUF60 (poly(U) binding splicing factor 60)
- ACOT9 (acyl-CoA thioesterase 9)
- CCNB1 (cyclin B1)
- TARBP1 (tRNA guanosine 2 -O-methyltransferase TARBP1)
- SCRIB (scribble planar cell polarity protein)
- C1QBP (complement C1q binding protein)
- ACAA1 (acetyl-CoA acyltransferase 1)
- GPAA1 (glycosylphosphatidylinositol anchor attachment 1)
- ANKRD10 (ankyrin repeat domain 10)
- GSDMD (gasdermin D)
- DNAJA3 (DnaJ heat shock protein family (Hsp40) member A3)
- CHRNE (cholinergic receptor nicotinic epsilon subunit)
- APOBEC1 (apolipoprotein B mRNA editing enzyme catalytic subunit 1)
- BOP1 (BOP1 ribosomal biogenesis factor)
- GPA33 (glycoprotein A33)
- RAPSN (receptor associated protein of the synapse)
- SNX7 (sorting nexin 7)
- HGH1 (HGH1 cochaperone)
- ITGA9 (integrin subunit alpha 9)
- KLK14 (kallikrein related peptidase 14)
- ZNF7 (zinc finger protein 7)
- MEFV (MEFV innate immunity regulator, pyrin)
- EFR3B (EFR3 homolog B)
- AGTR1 (angiotensin II receptor type 1)
- DGAT1 (diacylglycerol O-acyltransferase 1)
- BPHL (biphenyl hydrolase like)
- LILRA5 (leukocyte immunoglobulin like receptor A5)
- TLX1 (T cell leukemia homeobox 1)
- ZNF623 (zinc finger protein 623)
- TBX19 (T-box transcription factor 19)
- TUBAL3 (tubulin alpha like 3)
- HSPA12A (heat shock protein family A (Hsp70) member 12A)
- MYL7 (myosin light chain 7)
- NSMAF (neutral sphingomyelinase activation associated factor)
- HSF1 (heat shock transcription factor 1)
- DCHS2 (dachsous cadherin-related 2)
- CYP7B1 (cytochrome P450 family 7 subfamily B member 1)
- SEMA6D (semaphorin 6D)
- SLC52A2 (solute carrier family 52 member 2)
- GTF2IRD2B (GTF2I repeat domain containing 2B)
- HYAL4 (hyaluronidase 4)
- RPAIN (RPA interacting protein)
